# Neutrophils Generalised Pustular Psoriasis GSE123785 1

Organism: Homo sapiens
Source: Enrichr library RNAseq Automatic GEO Signatures Human
Set type: genes differentially expressed between conditions of a GEO RNA-seq study

Up-regulated or higher (250):
AC004951.5, AC011816.1, AC093838.4, AC241585.1, AC245100.1, ACBD6, ACO1, ACOXL, ACSM2A, ACTA2, ACTN1, ADAMTS2, ADAMTS7P4, AKNA, ALS2CL, ANKRD20A19P, AOAH, APBA3, APOBEC3A, ARHGAP27, ARHGAP42P5, ATF6B, ATP5MC2P3, ATP8B3, B3GALNT2,
B9D2, BACC1, BANP, BBS5, BCL6, BLOC1S3, BMP2, BRD7, CASP5, CBLL1, CBS, CCDC97, CCND3, CCNK, CCR1, CCR9, CD84, CDHR4, CEP295NL, CH17-212P11.4, CH17-64J14.4, CHST7, CLEC4F, CLRN1, CNN1,
CNR1, COASY, COL4A1, CPNE8, CRIPTO, CTB-50L17.14, CTD-3105H18.14, CTF1, CTSB, CUL7, CYB561A3, DDTL, DISC1, DMAC2, DOCK4, DTX2, E2F3P2, ECHDC1, EFCAB11, EFCAB3, EIF1AXP1, EIF3G, EXT2, F8A1, FAM114A1,
FAM120AOS, FAM153CP, FAM174B, FAM184B, FAM197Y3, FCGR2B, FCHSD2, FDPSP7, FKBP5, FLI1, FMC1-LUC7L2, FOXO4, FPR1, GAS2L3, GHRL, GIMAP8, GLT1D1, GLUD1P3, GMPR, GNRHR2P1, GOLGA8Q, GPR75-ASB3, GRAMD2A, GRB10, GSTM1,
GSTM4, H3C13, H6PD, HAPLN3, HNRNPA1P40, HSPA1A, HSPA1B, IDSP1, IFT56, IL13RA1, IL2RG, ING4, IRAK2, ITGAX, JADE2, JAK3, KBTBD4, KCTD13, KIAA2012, KLHL5, LHX4, LTB, MAN2B1, MAST4, MKRN4P,
MLLT6, MORN4, MTFMT, MVP, MYL5, MYO10, N4BP1, NAB1, NADSYN1, NBR1, NCBP2AS2, NCR1, NCSTN, NDRG1, NFAM1, NFKB2, NFKBIB, NIBAN1, NICN1, NUAK2, NUMB, NUP62, OTX1, PABIR1, PAPSS1,
PDLIM5, PGAM2, PI3, PLEKHF2, PLIN5, PLK1, POLR1D, POLR2A, POLR2J3, POM121L7P, PPIAP29, PPM1F, PREX1, PRUNE2, PTER, RD3, RECQL5, RELB, RFWD3, RINL, RIPK1, RNF103-CHMP3, RNF19B, RP11-146B14.1, RP11-216N14.7,
RP11-340I6.6, RP11-351I24.3, RP11-386M24.4, RP11-44F14.4, RP11-51F16.8, RP11-544M22.13, RP11-599B13.6, RP11-797H7.1, RP11-96O20.4, RP13-39P12.2, RP13-726E6.2, RPP25L, RRN3P3, SAFB2, SART1, SDHAP1, SEC13, SEMA4D, SENP3-EIF4A1, SIRPB1, SLAMF8, SLC22A25, SLC35E4, SLC38A10, SLC6A4,
SLC9A1, SMAP2, SMC1A, SPATA32, SPDYE1, SPDYE18, SPINT2, SPTLC1P1, ST3GAL2, STK24, SULT1A3, SYNPO2, SYT5, TAOK2, TAPBP, TATDN2, TBC1D2B, TBC1D3D, TBXAS1, TCF7L2, TECPR2, TERB2, TICAM1, TIMP2, TM9SF1,
TMEM79, TNIP1, TRAF3, TREML2, TRIM26, TRIM9, ULK4, UPF1, VMP1, WDR73, WHR1, WIPF1, ZBTB49, ZC3H3, ZC3H4, ZCCHC24, ZNF200, ZNF213, ZNF384, ZNF552, ZNF608, ZNF646, ZNF674, ZNF684, ZNF687

Down-regulated or lower (250):
LRRC75A, PNO1, XXYLT1, SLC2A4, NEK1, MSI2, SPIDR, CUL5, ESR1, EPM2A, CAPN12, ZC2HC1A, ZNF711, FADS6, TRIM45, FAM107B, RBM28, CACNA1F, PLCL1, IKBKE, LRRC40, DNAAF6, PLCXD2, SLC25A19, CDIP1,
APAF1, MBD4, OAT, MMP9, FLYWCH1, RSU1, SERTAD2, TECRL, SUPT3H, SH3RF3, MLPH, CABP7, EPHA4, ABL2, TRAM1, AVL9, SRD5A3, DYNC2LI1, IKBIP, ZDHHC16, PTPN22, CTSK, MAPDA, HAT1, ZDHHC4,
USP48, CKS2, ABCA11P, TPCN2, KCTD3, HLX, BDP1, TUBD1, ADAM28, MMS19, EEF1AKMT2, MRPL39, CCIN, KCTD20, C1QTNF7, PPP2R1B, A3GALT2, PPP2R3C, ZNF16, CCDC149, PLEKHG2, ZNF624, ANKRD36BP2, CCR5, CCNYL1,
IL18RAP, DHRS11, SLC5A10, AC138035.3, AKR7L, PIK3CB, SARM1, CCR4, DNAAF11, DPP6, TMEM273, GOLGA8B, SPAG16, ANKS4B, PLD1, TMEM218, GKAP1, ADNP2, LINC00933, ZNF583, HCN3, LCN15, ATP6V0A1, ABCC5, PRIM2,
UFL1, HSPE1P10, UHMK1, MYO5A, HAS1, CCDC138, PLA2G15, ARHGAP19, GTF2IRD1, TANC2, ABCA5, CRACR2A, ALG6, ZYG11B, CCDC39, C15orf62, CORO2A, SCFD1, XYLT1, PRKAB2, JMJD4, XTBD1, SH3YL1, CEP170, MZT1,
PODXL2, ZBTB10, PDCD5, SFT2D1, SMYD3, TIMM8A, EPPIN, CEL, RAP1B, CNOT6, CENPP, CTD-2583A14.11, SDCCAG8, RP11-248J23.7, NMNAT3, TIPARP, MAFB, NMRAL1, PLOD2, MEAK7, SPDYE10, VPS26A, BLMH, GPAM, JCAD,
ZNF141, TAF1L, DGKG, AC073333.1, LDLRAD4, RP11-295K3.1, PITPNC1, ORC2, KIF21A, KHDC1, LDLR, PDK4, STX7, ATP10B, NAA16, NTPCR, IZUMO4, SMG1P7, ATP13A3, PHEX, UBE2D4, NACA4P, PTPN4, TTLL1, SCCPDH,
NAF1, ZNF780B, GUSBP1, CWC27, SUCLA2, C1orf74, MERTK, H2AJ, CDC16, TF, RFLNB, RENBP, TIPIN, GGNBP1, THUMPD2, RP11-111F5.5, TRAIP, NOTCH4, BAIAP2, PLGLB1, FOSB, PCBP3, RUVBL1, CSPP1, MT-ND3,
SAR1A, TMEM255B, ETV5, PLEKHA8P1, NEK2, SLC23A1, ANAPC4, MINDY3, MOCOS, DGCR8, ZFP90, H2AB3, IZUMO1, TADA2A, HSD17B4, CCDC154, ALG10, MCM10, BTN3A2, KIFAP3, RFXAP, PTCH2, DNAJC27, IGKV1-6, POLR3B,
CCDC9B, CICP23, LUZP1, AZIN1, VMA21, TCEA1P2, AASDH, ANKRD62, ZNF252P, ANAPC1, DZIP3, PILRB, E2F5, CTC-303L1.1, TIA1, HSD17B12, BMI1, ARL15, ZNF251, OCM, DNAI7, THRA, ABHD3, SLC18A2, JUN

Study: GSE123785
